Organism: Homo sapiens
Source: Enrichr library LINCS L1000 Chem Pert
Set type: genes differentially expressed after treatment with a drug or compound
Resource: https://clue.io/

Up-regulated or higher (8):
- BAX (BCL2 associated X, apoptosis regulator)
- C3 (complement C3)
- FOSL1 (FOS like 1, AP-1 transcription factor subunit)
- GADD45A (growth arrest and DNA damage inducible alpha)
- IER5 (immediate early response 5)
- KRT17 (keratin 17)
- SESN1 (sestrin 1)
- WT1 (WT1 transcription factor)

Down-regulated or lower (5):
- AKR1C3 (aldo-keto reductase family 1 member C3)
- CDK1 (cyclin dependent kinase 1)
- MAP7 (microtubule associated protein 7)
- RNASE4 (ribonuclease A family member 4)
- TNFAIP6 (TNF alpha induced protein 6)

Gene list: LJP009 A549 24H-ON-01910-0.12
